Organism: Homo sapiens
Source: Harmonizome dataset LINCS L1000 CMAP CRISPR Knockout Consensus Signatures
Set type: gene perturbation
Association: gene-gene associations by differential expression of gene A following perturbation of gene B
Measurement: gene expression by L1000 assay

Increased expression (250):
RPS4Y1, S100A8, S100P, LGALS13, HBB, LSM5, CDH1, SLC39A8, CSTA, LYZ, S100A9, NPIPB3, PDLIM3, LCN2, KDM5D, SLC5A6, STEAP1, BEX1, OPHN1, SORD, COG7, NEBL, S100A12, MEN1, ARID4A,
TCTA, SERPINF1, MNDA, SCD5, GLOD4, SERPINA1, C5AR1, TCF7, ATP1A2, NQO2, SCNN1A, CEACAM5, TMEM158, PRUNE2, COL6A3, CX3CR1, NPEPL1, CDC20, WT1, BHLHE41, LXN, BPHL, TGFB3, WDR7, KRT19,
CD200, GINS1, HNRNPH1, IFI6, ZNF721, ADAT1, PLN, CD93, KYNU, ST3GAL6, DHFR, RNASE2, LAMP3, ITM2A, THBS2, CDH3, ANOS1, CNPY3, LUM, MLPH, TRMT2B, HNRNPL, FNBP1, KLK6, NCOA3,
RAD23B, MMP12, FRS2, NELL2, PRDX2, NUTF2, PTBP3, THAP10, FN1, HBD, CLEC5A, TUBB2B, PCSK1, PRR11, PTGS2, RTN1, LTF, MDM2, LEF1, MMP1, MSLN, CTNNB1, GTF2H2B, KCNMB1, SELL,
SHTN1, GUSBP3, PAN2, DPYSL3, KCNN2, COLEC12, PPBP, ZNF160, PRPF4, ZNF611, SERPINB9, GNAS, FAR2, DDX11, GANAB, TRIB2, TCN1, MMP9, STXBP2, MATN2, BCHE, DEFA4, RPL26L1, MS4A3, RGS10,
CES1, POSTN, ZBED8, SRD5A1, HEY1, GLO1, ZDHHC6, EPCAM, PADI2, LCK, CXADR, TARBP1, MEG3, SLC6A1, ABCG2, LCP1, MEA1, NUCKS1, FBXW12, NEFH, SORL1, CALCA, CST1, TYROBP, NKX2-2,
GTF2H3, PHOX2A, CLDN7, CENPE, SOX11, TREM1, OLR1, EIF1AY, FYB1, A2M, ADRA2A, COL1A2, ADAM10, CEP15, SGPL1, ITGB2, HS2ST1, QPCT, EMP2, ANXA1, NIT2, FUT1, CTSH, INSR, FCN1,
ELANE, RDH11, RARRES1, GREB1, TADA2A, RAB25, REEP1, ARL6IP1, PDIA3, ATP8B1, SRPX, LRRC37A3, NVL, CLEC7A, SLC6A14, CALB2, RNASE6, SNCA, C7, LCP2, CYBB, IGSF1, ENPEP, MAGT1, CEACAM6,
FERMT1, OLFM4, TRPV2, VPS52, EPHB2, RFC5, MTARC1, CDC42SE1, SPON2, SV2B, CHI3L1, SLC7A11, GSS, SRR, TAF9B, CSAD, MICAL2, SPOCK2, ALOX5, TMPRSS4, HOPX, MMP7, PCP4, HSDL2, SFTPA2,
SELENOP, MGP, BCL2, TRMT5, HPCAL1, CTSG, SLCO1B3, CHAC1, ARF6, CYP4F3, PTPRN2, SNX10, HMGN5, ADGRF5, OSTF1, HAUS2, MTMR11, CNIH3, NR2F1, MYH10, DTNA, CSPG5, CD36, TMX4, SAT1

Decreased expression (249):
XIC, MGLL, KRT14, SPRED2, PTK2, GLS, ENPP2, SFRP1, RRS1, DAB2, PDGFRA, GAS6, H2BC12, CD40, CFH, FSD1, RBPMS, H1-2, SULT1C2, AKR1B1, GNAI1, NFATC3, DSE, IGF2BP3, FGFR3,
OXA1L, SIK1, PFKFB3, PDLIM4, FOLR1, FOXG1, PDE2A, IL18, STAT3, ID1, CCNG2, MRPS12, FADS3, MXRA7, EFEMP1, WASHC4, MT1E, SGCE, SPINK1, BICC1, CRYAB, ANKRD28, POU2AF1, NNMT, JCHAIN,
ID3, AMDHD2, PUDP, TCL1A, ECI2, GPX3, SGK1, TMEM243, COMP, ZNF395, H2BC5, NUDT9, SLC39A14, CXCL14, RABAC1, CAVIN1, MFAP5, FST, AKAP8, PDLIM2, FBN1, FKBP11, RAB40B, PLK2, ABCC4,
GAREM1, KRT17, SOCS1, DRAM1, RFTN1, FNDC3A, CP, PLTP, TNIP1, KDELR3, PLPP3, GRAMD2B, GSTA1, STK26, MAGEA3, PHACTR2, PENK, PPP1R3C, GNG11, MTCL1, CLEC3B, CAMKK2, IL1R2, PEG10, MT1G,
TUFT1, TCF4, RNASE1, KRAS, SDC2, PXDC1, GPR88, ENC1, LY96, CRP, TCIM, TSPAN4, LAMB1, SMAD7, MVP, GARS1, RHOD, SH3TC1, TICAM1, P2RY14, TWF2, LIMA1, AIM2, TM4SF1, ZEB1,
PLA2G4A, TPM2, AGTR1, ACSL4, SLC3A1, CD320, GALNT7, DUSP7, FNDC3B, ARMCX2, COL17A1, SST, PDGFD, BIN1, PALLD, FBLN5, ACTN4, MECOM, VNN1, NT5E, TNFRSF17, MT1X, GNA11, FIP1L1, TGFB1,
C1QB, C1RL, SLIT2, GSTP1, GOLIM4, SI, ELF4, TNFAIP8, TPST2, ANO3, BST2, KRT16, COL9A3, BASP1, FXYD2, PHB1, IGFBP2, DACH1, SLAMF1, CRISP3, ELK3, PPFIBP2, RGS14, DDX3X, TAGLN2,
DGAT1, BMP2, FKBP1B, BHLHE40, CTSZ, MAPK6, CYBC1, CRIM1, SSBP2, H2AC6, POLR2D, CYBRD1, CLU, ING2, CA12, ATP2B1, ALDH7A1, TM4SF20, CCL13, FIS1, NAT1, MTMR1, HSPB1, TUBA4A, TRIM22,
RNF6, ETNK1, ALDH18A1, IRF7, YTHDF1, JMJD6, ANPEP, ACSL3, LOXL1, CD79A, HMGCS2, MCTP2, H2BC9, EVA1B, PCK1, ISG20, FZD2, IFITM2, MAEA, MIR22HG, RGS13, PRKCZ, ABHD3, KLF5, ALDOB,
BAD, EHHADH, MRC2, GCG, THY1, ACSL1, NARF, UBE2S, EPS8L2, MT1H, CLTB, DPP4, PRSS21, IL6ST, KLF10, BLNK, LY6E, MBOAT7, P2RX5, EXT1, NFKBIB, FBLN2, CHIC2, SIRT3

Gene list: LYST
lysosomal trafficking regulator. This gene encodes a protein that regulates intracellular protein trafficking in endosomes, and may be involved in pigmentation. Mutations in this gene are associated with Chediak-Higashi syndrome, a lysosomal storage disorder. Alternative splicing results in multiple transcript variants, though the full-length nature of some of these variants has not been determined. [provided by RefSeq, Apr 2013] (NCBI Entrez Gene Database, 1130)
Link: https://ncbi.nlm.nih.gov/gene/1130
